COIL
Homo sapiens, Harmonizome dataset CM4AI KOLF21J CRISPRi Gene Perturbation Atlas

coilin. The protein encoded by this gene is an integral component of Cajal bodies (also called coiled bodies). Cajal bodies are nuclear suborganelles of varying number and composition that are involved in the post-transcriptional modification of small nuclear and small nucleolar RNAs. The N-terminus of the coilin protein directs its self-oligomerization while the C-terminus influences the number of nuclear bodies assembled per cell. Differential methylation and phosphorylation of coilin likely influences its localization among nuclear bodies and the composition and assembly of Cajal bodies. This gene has pseudogenes on chromosome 4 and chromosome 14. [provided by RefSeq, Jul 2008] (NCBI Entrez Gene Database, 8161)

Set type: gene perturbation
Association: gene-gene perturbation associations by differential expression of gene A following perturbation of gene B
Measurement: gene expression by RNA-seq

Increased expression (249):
TMEM212, GRXCR2, PAX5, NFAM1, RSPO1, SSTR5, ASPA, MFAP4, ADAD1, SPRR1B, OTUD6A, F7, UPB1, UNC13C, SSTR1, FAM90A26, CD5, LILRA6, SLC6A5, CARD18, OR52H1, IGFL4, FGL2, NDST4, PCDHB6,
GPR151, PTGER3, ZNF556, TPPP, LOC105378220, RTP3, SLC22A7, IL18R1, SPAG6, STAP1, OR6J1, PMCH, ALDH8A1, WFDC13, MPP4, C9orf43, ATOH8, C1orf146, OR2AJ1, KHDC3L, UMODL1, NEUROG3, PLK5, CCDC38, LGI1,
LONRF3, TMEM121, HBZ, ZC2HC1B, LY6S, PMIS2, GNGT2, TMOD4, AVPR1B, LTB4R2, CXCL13, MLN, CEACAM8, TBC1D3L, C20orf202, C1QTNF9B, CCN6, CBLIF, TAFA3, FAM240A, MAP3K4-AS1, CIMAP1D, CFAP97D2, H3C13, H3-7,
SMIM35, SMIM31, TMEM272, STPG3, DEFB131B, MIOX, SPATA25, GOLGA6L4, DEFB1, CFAP99, SPMAP1, PCDHB13, ACOT1, SPDYE6, FPR1, RAET1E, SLC22A16, P2RY2, TLR4, AWAT1, SLC45A2, CSAG1, CSAG2, SYT15, ACE2,
ASIC4, GPR83, CCR8, PIWIL3, INSRR, BARHL1, MIP, SIX6, CXCR5, DUSP26, APOH, FBXO39, NGB, PHOSPHO1, ISL1, DHH, ERMN, HSF4, RORC, TOPAZ1, P2RX3, IER5L, TRIM29, RAB40AL, KLRG2,
SEMG1, P2RY13, CXCR6, CDHR4, FATE1, UBQLN3, TNR, UGT2B15, CAMK2A, ERICH6B, EFCAB3, TDRD10, SERINC4, SPINK9, TAF7L, CGB2, AKR1B15, ZP2, FAM135B, TBC1D26, PADI1, GPRC6A, PPP1R3G, HEPACAM, PGM5,
TAS2R46, IL17B, NEUROD4, MGP, LMX1B, GOLGA8N, GOLGA8T, DCST2, NPC1L1, DBH, KCNK9, SLX1B, IFNE, KLK4, LST1, POTEF, PXT1, MT1A, GLRB, SI, MMRN1, TCAP, CCNI2, ABCD2, AGBL4,
ST18, TSPAN16, SERPINB7, C5orf58, KMO, HIPK2, RPAIN, CDCA4, EYA4, SFXN5, RNGTT, ADAT1, IFRD1, FAM174A, RIC1, RAB35, KIAA0232, RTN1, ERN2, KCNA7, ARHGEF2, RREB1, PRR36, SWSAP1, RHPN2,
TRAPPC4, CHD6, LNP1, ZNF316, CRYBA4, ZNRF1, CSNK1G1, TMEM165, BHMT, P2RY14, NSA2, TRAPPC6B, ZFC3H1, FAM120A, WDCP, PSMD5, SEPTIN5, UPF3B, FBXO48, GPBAR1, CCDC88C, FNTA, CATSPER4, STRIT1, DRICH1,
PCGF3, GJA4, SPMIP6, NTN5, CAPN1, ARHGEF12, RABIF, AP2A2, PATZ1, HSD17B14, SH3PXD2A, CIART, KCNJ11, PI4KB, ATAD3B, TGDS, PPIP5K1, CCDC88A, SLC6A6, IFT81, CIMAP3, MRPS10, ZNF532, COL9A3

Decreased expression (124):
IGF1, LRRC4, RTKN2, GNRH1, RUNDC3B, STAT5A, CNN1, OPRM1, MAMSTR, C1QTNF12, CIDEB, MATCAP2, TSBP1, CCR5AS, RPS18, TMPRSS11E, TDRD1, GBA3, ATXN7L2, CASS4, C9orf152, LRRTM2, SHISA3, PTPRH, SIX1,
FAM216B, IL6R, SEZ6L, MB, IQCN, ACP4, CFAP100, TICAM1, CISH, ITGB3, NXPH3, ANKRD65, CFAP210, ENTPD3, CD160, ART1, ZNF765, TCEANC, ALOX12B, CALCOCO2, NANOS1, TST, SLIRP, EHD2, HIF1AN,
CMC2, ARHGEF19, MLLT6, DEF8, SNRPD1, MAGOHB, PSIP1, MAP6D1, DGKE, ZNF292, NECTIN2, GIPR, LDHAL6A, POU3F4, CRHR2, MCAT, EIF1B, DDR2, TRIAP1, ENTREP1, SRP14, SYNE4, MED19, EPRS1, NREP,
ANKS6, LONP2, TBCA, ASB16, MST1R, TOGARAM1, BARD1, CALM1, INKA1, TRIL, ARL11, MTMR10, KCNH5, PHYH, ZFP28, OCRL, CCN1, ACOT13, CLC, DEUP1, DGAT2, UPP2, AGL, ZNF582, GPAT3,
HGF, TUNAR, RNF4, KLHL13, FAM234B, AMY2B, NCKAP1, ZFR, SELENOF, ZHX2, TIMCC, RPLP0, IFT88, RBX1, ANKEF1, HNRNPH2, UTP3, GAS2, NQO2, MAL2, SAP30L, ZNF500, AMD1, IGF2BP3
